Organism: Rattus norvegicus
Source: Enrichr library DrugMatrix
Set type: genes differentially expressed in rat or human cells and tissues after a compound
Resource: https://ntp.niehs.nih.gov/drugmatrix/

Up-regulated or higher (310):
Sparc, Stradb, Fbxw5, Aldh6a1, Adra1b, Unc5a, Nme2, Cops9, Serpina3m, Ndufs2, Arhgef7, Acaa2, Slc25a20, Fth1, Dus1l, Hrg, Hacd2, Enpp3, Gc, Rrad, Agt, Slc37a4, Cdo1, Rab5if, Ndufa3,
Acaa1b, Bacc1, Rai14, Hoga1, Crat, Sult1c2a, Pxmp2, Vps51, Atp5po, Azgp1, Rnf10, Eef1b2, Acadl, Prkd3, Mbl1, Arf5, Echs1, Snrpel1, Tmem176a, Lage3, Adh1c, F10, Mgmt, Pianp, Apoe,
Cyp2e1, Hand1, Timm8a1, Lamtor2, Pbld1, Cldn3, Sod1, Foxn3, Psmb7, Cebpa, Havcr1, Ftcd, Dohh, Fh, Clu, Ube2f, Nudt7, Mbd3, Apoc1, Stmp1, Akap4, Adtrp, Cisd1, Syt11, Plg,
Aadat, Mrps5, Aifm1, Cyp3a23-3a1, Gnmt, Ei24, Ubqln4, Nedd4, Tmem205, Leng9, Slc25a30, Tnfsf12, Gne, Numb, Nrbp2, Marf1, Smad5, Fabp7, C1qbp, Proc, Ghdc, Slc25a10, Shmt2, Macrod1, Ehhadh,
Fahd2a, Tgoln2, Ugt2b15, Hacl1, Hsd17b2, Smpdl3a, Ndufs7, Gdf15, Stap2, Tpt1, Mgat1, Rdh16, C3, Nrep, Wdr12, Mrpl9, Immt, Luc7l2, Yipf1, Mapk14, Hsd17b10, Scaf11, LOC679725, Adhfe1, Sds,
Vtn, Slc6a18, Park7, Naxe, Agxt2, Slc27a2, Swi5, Ldhal1, Grpel1, Txnip, Eci3, Mtarc2, Rpl32, Sult1e1, Fgb, Mrpl15, Atp5pb, Alb, Ddc, Arg1, Adra2b, Tbca, Os9, Rpl29, Ndufv2,
Rnls, Bri3, Atp5f1d, Plau, Sult1b1, SULT1C1, Gstm1, Lgals8, Glod4, Trappc6a, Rnaset2, Acox2, Cyp3a18, Rps10, Ywhag, Serpina3n, Fads2, Bckdhb, Pgrmc1, Amacr, Bsg, Hadh, Nradd, Sephs2, Eif3h,
Ndufb11, B3gnt7, Zp3, Adora1, Atp5f1c, Gabarap, Cyp2c6, Rbm25l1, Katnbl1, Pdk2, Cpb2, Xirp1, Srek1ip1, Cyp8b1, Ilk, Tmt1a, Cyp2a2, Ebpl, Pabir1, Ccng1, Gk, Asgr1, Ndufb7, Grhpr, Vps33b,
Slc22a7, Ibsp, Dao, Nnt, Acsl4, Acads, Ctsd, Rpl18, Emc3, C4bpb, Tspan12, Aox1, Bcap31, Cyb5a, Slc7a7, Mrnip, UGT1A6, Upb1, Ap2b1, Suclg1, Copb2, C4bpa, Peli1, Nme3, Cstpp1,
Pfdn2, Orm1, Ces1c, Cfi, Vnn1, Amfr, Cela1, Prelid1, Ppp2r1b, Cdv3l1, Itih3, Sdc2, Hspb3, Ndufb10, Xylb, Manf, Zfp36l1, Serf2, Ptgr1, Fmo3, Cpt1a, C8b, Nipsnap1, Prdx1, RGD1564906,
Kcna2, Gjb1, Rpsa, Chrnb1, Fcgrt, Slc38a3, Lias, Mst1, Btf3, Txn1, Atp5mf, Fbp1, Rps17, Aig1, Psmb2, Tmbim6, Cr1l, Dhrs1, Sqor, Ephx2, Otc, Prdx4, Gchfr, Bmp1, Rpl6,
Tnfrsf11b, Timm13, Hpn, Fah, Smim14, Gsta2, Etfb, Guk1, Ca3, Reep6, Rrp7a, Lamp2, Tcea3, Ldhd, Perp, Fmo1, Pcyt1a, As3mt, Mat1a, Psma4, Hadhb, Uqcrh, Comt, Timm23, Pon1,
Decr1, Acsl1, Ephx1, Cyp2j3, Herpud1, Lrp1, Tmem14c, Acat1, Stard10, Slc22a12

Down-regulated or lower (290):
Rarres2, Tmed2, Gclc, Adipor2, Avpr1a, Inhbe, Hp, Tmem50a, Psme1, Pts, Pemt, Bmal1, C1s, Puf60, Bola1, Ctsh, Wfdc2, Napa, Rbp1, Serpina3c, Adamts1, Xpo7, Mpc1, Cyp7a1, Rpl10,
Slc25a25, Pck1, Pmvk, Diaph1, Ces1e, Fads1, Abi1, Cyp1a2, Mvd, Akr7a3, Gprc5c, Ang, Tacr1, Hmgcs1, Srd5a1, Cxcl1, Nedd8, Idi1, Rida, Nlgn2, Steap3, Rps6, Abcb11, Tsku, Tst,
Chkb, Hao2, Acadvl, Rcbtb2, Furin, Psma5, Ppp1r3c, Spp2, Ccl6, Manba, Serping1, Mal2, Phb2, Fabp1, Slpi, Sdhb, Sec22b, Kansl1l, Anpep, Mogs, Prph, Ppp1cb, Psma1, Sc5d, Mdh2,
Rpl12, Pitpnb, Crem, Wdr83os, RGD1561181, Slc2a2, Npc2, Sert1, LOC685548, Fetub, Tmem97, Tmcc2, Dnajc3, Cyp2f4, Pnrc1, Baat, Rbbp7, Lamtor1, Dusp3, Ccdc47, F5, Babam2, Fasn, Serp1, Gda,
Chmp5, Cmbl, RT1-Da, Mrpl28, Enpp1, Sult2a1, Map2k5, Popdc2, Txndc15, Pah, Plin3, Atp1b1, Arap1, Tyrobp, RGD1565157, Gadd45a, Cp, Eif5, Klkb1, Dgat2, Tat, Gars1, Maob, Hmga2, Lamp1,
Aldh3a2, Cdc50a, Pigr, Irf2bpl, Rnase4, Ldha, Rbis, Tmub1, Vkorc1, Depp1, Nae1, Fcna, Cyp51, Pecr, Laptm4b, HSD3B, Ran, Nr1h3, Lman1, Sypl1, C9, Nr1h4, C13h1orf115, G0s2, Acp2,
Atp5mc1, Gamt, Bkgd, Tmed9, Pgk1, Gck, Uso1, Htra1, Prodh1, C18h18orf32, LOC120102456, Znrf1, RGD1565889, Akr1d1, Csde1, Alcam, Cycs, Mif, G3bp2, Carhsp1, Igfbp3, Acsl5, Nsdhl, Tfrc, Fam120a,
G6pc1, Plpp3, Msmo1, Tmem256, Mgat4b, Gsta3, Cyp2c11, Mfsd2a, Akr1a1, Apoa2, Cib2, Erlin1, Rpl39, Pdia5, Cideb, Ubl3, Rps15, Alas2, Pccb, Stac3, Psmb10, Ugp2, Cxcl12, Tcp1, Sdf2l1,
Smpd1, Rpl10a, Chst10, Nubp1, Plk2, Tmed7, Apoa1, Fbxo9, RGD1309362, Aadac, Acy1, Id2, Gstt3, Ugdh, Mgst1, Acta2, Cox7b, Psmd13, Srsf5, Hspa5, Sub1, Rps11, Apcs, Psme4, Cyp2c22,
Echdc2, Samm50, LOC100125365, Tubb4b, Gusb, Tars1, Ube2l6, Prps1, Csrp1, Anp32e, Cavin3, C5l1, S100a9, Psme2, Slc16a1, Scp2, Gbe1, Ahcy, Hsd17b6, Wbp1l, Timm10, Nupr1, Insig2, Cbs, Ctsc,
Nit2, Nsun2, Arhgef19, Cd1d1, LOC302085, H1f0, Slco2b1, Creg1, Cisd3, Nptxr, Mvk, Lypla1, Tmem150a, Hnrnpm, Acadm, Ppa1, Papss2, Adora3, Prg2, Btg2, Itpa, Itih4, Ier2, Dio1, Dnajc15,
Apoa5, Acly, Actl6a, Cth, Me1, Akr1c14, Mgat3, Atp6v0b, Dynlt3, Pdia3, Glod5, Marchf6, Tsc22d1, Fdft1, Serpind1

Set: Finasteride-800 mg/kg in Corn Oil-Rat-Liver-5d
